# HES7

Organism: Homo sapiens
Source: Harmonizome dataset CM4AI KOLF21J CRISPRi Gene Perturbation Atlas
Set type: gene perturbation
Association: gene-gene perturbation associations by differential expression of gene A following perturbation of gene B
Measurement: gene expression by RNA-seq

hes family bHLH transcription factor 7. This gene encodes a member of the hairy and enhancer of split family of bHLH transcription factors. The mouse ortholog of this gene is regulated by Notch signaling. The protein functions as a transcriptional repressor, and is implicated in correct patterning of the axial skeleton. A mutation in this gene has been shown to result in spondylocostal dysostosis. Multiple transcript variants encoding different isoforms have been found for this gene.[provided by RefSeq, Sep 2009] (NCBI Entrez Gene Database, 84667)

Increased expression (277):
PCDHA8 CELF6 MAGEA6 PCDHB4 GPR151 TNFSF15 IQCJ C8orf48 PDZD9 UCP3 MBD3L3 PAX3 PAX6 LRRTM2 LIPN SLC26A9 IL12RB1 LIPJ RLBP1 OR2A1 DNAI2 FAM153A NRN1 LOX SBK3
SIX6 INHBC SOX1 PAX4 SIGLEC1 CORO6 CPLX3 LDHC CHRNB2 SPACA7 LVRN HIC1 LEP SMCO1 CCR10 WFDC11 ALDH1A1 ATOH1 FAM216B TTLL2 RSPO1 SLC30A2 GABRA6 SSTR3 MYCT1
C11orf87 FAM221B ADGB RAPSN RGL4 C2orf80 KCNE4 R3HDML POMC SCPPPQ1 PNLIPRP1 BNC1 DUSP8 FIMP1 C1QTNF9B TMPRSS6 PAPOLB OR1C1 OR7D2 RNF183 CNTN6 LGSN CLDN14 MCHR2 RAG1
SPMIP3 LOC122526780 SMIM45 GREP1 TMEM238L CFAP299 TMEM225B ODAPH GARIN2 ANGPTL8 SLC7A14 KY SHC4 FAM131C NPIPB9 TMEM235 ULBP3 FCGR2A OR7C1 FAM43B ITK MAGEB2 CFAP99 PCDHB10 DMP1
PTPRH CCDC92 NHLRC1 RNF113B TIMD4 FMR1NB IGF1R IL1RN BLNK MTMR11 SAA1 TACR2 CNTFR SBSN GJD3 INSRR PTPRQ DBH ACSM5 CLDN34 POF1B SV2C GCOM1 DGCR6 TIGD6
LRRIQ3 C2orf66 ERICH6B ADAM2 HAVCR1 F2RL3 CD53 ZNF541 MAN2A2 PRSS51 PRSS57 OR1B1 SMYD1 DUSP26 KCNK4 AKR1B15 RSAD2 CLIC5 GRIN1 KCNA6 EDN3 NLRC5 CPA2 APOC4 PRH2
DND1 PFN4 LY6G6D TYR PCDHAC2 OTP C10orf105 LRRN4 TTC24 SMPD3 FCER1G GSDMA DLX3 VAV1 IRGM CCDC27 TTC9B C22orf42 AGXT2 P2RY13 MUC19 IL9R CFAP61 SLC4A1 RBM24
SPHKAP B4GALNT1 ITGAD TGM6 ALOX5AP TRPM1 EPO LCP2 STOML3 PGM5 ANGPTL5 CMPK2 SLITRK1 IL37 CLCA2 ZNF404 GH2 TSKS INSM1 IL17B POPDC2 TRIM29 NTSR1 IFNE TMPRSS15
ADAM21 NNMT MAPK11 TNMD ATP6V0D2 TXK PLXDC1 SLC2A11 GABBR2 MRAP2 GABRA4 RAD51C PTK7 EEA1 DDX39B RBM18 GDPD1 NOTCH2NLA COMMD1 ACD UQCRH PTGDR CEACAM16 ZNF92 ARFGEF2
ARSK IPPK ARG2 LEPROT WIZ ATPAF2 VSTM2L SPHK1 PSMC3IP GRIN2C ACTC1 PRKCH ERBB4 DCLRE1B IMPACT SLC23A1 CD28 DBI ZSWIM6 SOX21 MORN3 FAM110D MFAP4 HEY1 CBR3
SLC17A6 SPINK8 ENTPD4 CA1 SURF6 C22orf15 TMEM94 ITGAE TUT1 IRF8 ARHGEF10L CATSPER2 TSC22D4 SIL1 KSR1 NBPF15 LAPTM4A TRIM28 RABL2B GTF2H2 TRAPPC10 LYPLA2 TRABD PPIP5K2 BRF1
ETV1 MCAM

Decreased expression (121):
P2RY2, CHL1, B3GNT6, MYO18B, ABCA4, NLRP7, GNRH1, XKR3, FGF18, TST, ABCA12, ANKRD31, CELA2B, GJD2, PCDH8, CIMAP2, PRB2, LRRC8E, RAI2, SLC25A45, VSTM2A, PTPRB, OSBPL7, CIITA, C1orf115,
CXCL1, DRP2, ACE, SV2B, H3-5, MPIG6B, INPP1, CFAP410, MESP2, SLC11A1, TBXA2R, UBE2L5, SLC31A2, CNTD1, SLC14A1, ERICH6, NOTCH4, SLA2, PDK4, TMEM54, ZNF772, FZD7, PLD3, GSTM3, GPD1L,
FTO, PPP1CC, CYP51A1, TMEM70, LOC122455342, SLC35E1, ARSD, AKT3, DUSP23, TBC1D5, KIF6, EIF2B3, RPGRIP1, E2F3, TM4SF18, PNCK, SPIB, FOXP2, TCP11L2, HSF5, BMP1, ZCWPW2, SDHAF4, ADIPOR1, COL16A1,
PIWIL2, CDHR4, ZNF518A, EGLN3, SCAND1, MRPL39, STK36, KLHL42, COL28A1, VSIG1, ZNF266, COX11, ZNF214, NAA15, TBC1D31, ESYT2, ABCB8, GPX3, CRYZ, ZNF37A, MAPK8, ZNF581, DHFR, MRPL1, BRD8,
CCT7, CRLF3, NOP10, PLA2G7, STXBP3, CISD2, ACOX3, TGOLN2, RPUSD2, ZNF592, MMP11, TSPAN33, HSPBP1, MAPK8IP1, DPY19L1, TUBD1, INTS9, LGI4, PSMD8, DHX34, SHROOM4
